Organism: Homo sapiens
Source: Harmonizome dataset CMAP Signatures of Differentially Expressed Genes for Small Molecules
Set type: small molecule perturbation
Association: gene-small molecule associations by differential expression of gene following small molecule perturbation
Measurement: gene expression by microarray

Increased expression (100):
- NOS1 (nitric oxide synthase 1)
- EPB41L4A (erythrocyte membrane protein band 4.1 like 4A)
- ATP9A (ATPase phospholipid transporting 9A)
- KEL (Kell metallo-endopeptidase (Kell blood group))
- KLK3 (kallikrein related peptidase 3)
- SAP30 (Sin3A associated protein 30)
- MAP4K2 (mitogen-activated protein kinase kinase kinase kinase 2)
- STEAP4 (STEAP4 metalloreductase)
- ZNF76 (zinc finger protein 76)
- TJAP1 (tight junction associated protein 1)
- PKD1L1-AS1 (PKD1L1 antisense RNA 1)
- CDC14A (cell division cycle 14A)
- MR1 (major histocompatibility complex, class I-related)
- MYL10 (myosin light chain 10)
- PDLIM4 (PDZ and LIM domain 4)
- GAMT (guanidinoacetate N-methyltransferase)
- ZBTB18 (zinc finger and BTB domain containing 18)
- CACNA2D1 (calcium voltage-gated channel auxiliary subunit alpha2delta 1)
- CD209 (CD209 molecule)
- PTCRA (pre T cell antigen receptor alpha)
- VGF (VGF nerve growth factor inducible)
- TUBGCP2 (tubulin gamma complex component 2)
- NR2E3 (nuclear receptor subfamily 2 group E member 3)
- C6 (complement C6)
- SLC25A37 (solute carrier family 25 member 37)
- EHD2 (EH domain containing 2)
- GSK3A (glycogen synthase kinase 3 alpha)
- ECE1 (endothelin converting enzyme 1)
- SLC4A4 (solute carrier family 4 member 4)
- IL22 (interleukin 22)
- SULT1B1 (sulfotransferase family 1B member 1)
- DDX17 (DEAD-box helicase 17)
- ABHD6 (abhydrolase domain containing 6, acylglycerol lipase)
- GPATCH2L (G-patch domain containing 2 like)
- FAM171A1 (family with sequence similarity 171 member A1)
- HMGA2 (high mobility group AT-hook 2)
- RABGAP1L (RAB GTPase activating protein 1 like)
- GEM (GTP binding protein overexpressed in skeletal muscle)
- ARHGEF2 (Rho/Rac guanine nucleotide exchange factor 2)
- ZFP36L1 (ZFP36 like 1 zinc finger CCCH-type)
- ERN2 (endoplasmic reticulum to nucleus signaling 2)
- COL4A1 (collagen type IV alpha 1 chain)
- TOP3A (DNA topoisomerase III alpha)
- BMP1 (bone morphogenetic protein 1)
- MARK4 (microtubule affinity regulating kinase 4)
- OR12D3 (olfactory receptor family 12 subfamily D member 3)
- PVT1 (Pvt1 oncogene)
- CHRNB1 (cholinergic receptor nicotinic beta 1 subunit)
- CASP1 (caspase 1)
- MTCL2 (microtubule crosslinking factor 2)
- RND1 (Rho family GTPase 1)
- KCNA5 (potassium voltage-gated channel subfamily A member 5)
- ZKSCAN3 (zinc finger with KRAB and SCAN domains 3)
- SNAP23 (synaptosome associated protein 23)
- OR2F1 (olfactory receptor family 2 subfamily F member 1)
- RNF39 (ring finger protein 39)
- ATP10B (ATPase phospholipid transporting 10B (putative))
- COLQ (collagen like tail subunit of asymmetric acetylcholinesterase)
- DOCK6 (dedicator of cytokinesis 6)
- SPN (sialophorin)
- TNS1 (tensin 1)
- ARHGEF38 (Rho guanine nucleotide exchange factor 38)
- CASP2 (caspase 2)
- EMC1 (ER membrane protein complex subunit 1)
- TCP11 (t-complex 11)
- PILRA (paired immunoglobin like type 2 receptor alpha)
- SEMA4A (semaphorin 4A)
- SERGEF (secretion regulating guanine nucleotide exchange factor)
- REST (RE1 silencing transcription factor)
- S100A13 (S100 calcium binding protein A13)
- NUMA1 (nuclear mitotic apparatus protein 1)
- CLDN11 (claudin 11)
- BCAP29 (B cell receptor associated protein 29)
- BMP2K (BMP2 inducible kinase)
- DAPP1 (dual adaptor of phosphotyrosine and 3-phosphoinositides 1)
- KLF6 (KLF transcription factor 6)
- WNT16 (Wnt family member 16)
- KIF25 (kinesin family member 25)
- ELOA2 (elongin A2)
- FH (fumarate hydratase)
- TRIO (trio Rho guanine nucleotide exchange factor)
- KLRD1 (killer cell lectin like receptor D1)
- ROCK2 (Rho associated coiled-coil containing protein kinase 2)
- SLC17A7 (solute carrier family 17 member 7)
- MSMB (microseminoprotein beta)
- XIST (X inactive specific transcript)
- NOTCH4 (notch receptor 4)
- RIF1 (replication timing regulatory factor 1)
- CPB2 (carboxypeptidase B2)
- NIPAL2 (NIPA like domain containing 2)
- AEBP1 (AE binding protein 1)
- MAPK8 (mitogen-activated protein kinase 8)
- H2BC15 (H2B clustered histone 15)
- RPS6KA2 (ribosomal protein S6 kinase A2)
- TCTN2 (tectonic family member 2)
- DAPK2 (death associated protein kinase 2)
- TRD (T cell receptor delta locus)
- TTLL7 (tubulin tyrosine ligase like 7)
- ELK3 (ETS transcription factor ELK3)
- MINK1 (misshapen like kinase 1)

Decreased expression (98):
- ADCY7 (adenylate cyclase 7)
- ADGRE5 (adhesion G protein-coupled receptor E5)
- AEN (apoptosis enhancing nuclease)
- ARC (activity regulated cytoskeleton associated protein)
- ARPIN (actin related protein 2/3 complex inhibitor)
- AUTS2 (activator of transcription and developmental regulator AUTS2)
- B4GALNT1 (beta-1,4-N-acetyl-galactosaminyltransferase 1)
- BCL9 (BCL9 transcription coactivator)
- BGLAP (bone gamma-carboxyglutamate protein)
- BRINP2 (BMP/retinoic acid inducible neural specific 2)
- C22orf46P (chromosome 22 open reading frame 46, pseudogene)
- CASD1 (CAS1 domain sialic acid O acetyltransferase 1)
- CHRM3 (cholinergic receptor muscarinic 3)
- CLBA1 (clathrin binding box of aftiphilin containing 1)
- CYP4B1 (cytochrome P450 family 4 subfamily B member 1)
- DEF6 (DEF6 guanine nucleotide exchange factor)
- DEPDC5 (DEP domain containing 5, GATOR1 subcomplex subunit)
- DGCR5 (DiGeorge syndrome critical region gene 5)
- DNMT3A (DNA methyltransferase 3 alpha)
- DUX1 (double homeobox 1)
- EEF2KMT (eukaryotic elongation factor 2 lysine methyltransferase)
- EXOSC1 (exosome component 1)
- FAM169A (family with sequence similarity 169 member A)
- FAM204A (family with sequence similarity 204 member A)
- FAM30A (family with sequence similarity 30 member A)
- FRMD1 (FERM domain containing 1)
- GNB1L (G protein subunit beta 1 like)
- GNG13 (G protein subunit gamma 13)
- GPRASP1 (G protein-coupled receptor associated sorting protein 1)
- GSTT4 (glutathione S-transferase theta 4)
- GUSBP3 (GUSB pseudogene 3)
- H2AC13 (H2A clustered histone 13)
- H2AC4 (H2A clustered histone 4)
- H3C11 (H3 clustered histone 11)
- HAUS6 (HAUS augmin like complex subunit 6)
- HOXC5 (homeobox C5)
- IL4R (interleukin 4 receptor)
- ITM2C (integral membrane protein 2C)
- LOC202181
- LY6G6C (lymphocyte antigen 6 family member G6C)
- MAP3K8 (mitogen-activated protein kinase kinase kinase 8)
- MAST3 (microtubule associated serine/threonine kinase 3)
- MEGF8 (multiple EGF like domains 8)
- MMP17 (matrix metallopeptidase 17)
- MMRN2 (multimerin 2)
- MRPL41 (mitochondrial ribosomal protein L41)
- MUL1 (mitochondrial E3 ubiquitin protein ligase 1)
- NALF2 (NALCN channel auxiliary factor 2)
- NHERF2 (NHERF family PDZ scaffold protein 2)
- ODAD2 (outer dynein arm docking complex subunit 2)
- OVGP1 (oviductal glycoprotein 1)
- PALM (paralemmin)
- PCDHB12 (protocadherin beta 12)
- PCDHB13 (protocadherin beta 13)
- PCDHGA8 (protocadherin gamma subfamily A, 8)
- PGR (progesterone receptor)
- PIGQ (phosphatidylinositol glycan anchor biosynthesis class Q)
- PITX2 (paired like homeodomain 2)
- PLD2 (phospholipase D2)
- PLEKHB1 (pleckstrin homology domain containing B1)
- POLR1HASP (POLR1H antisense, pseudogene)
- POMT2 (protein O-mannosyltransferase 2)
- PPP1R3C (protein phosphatase 1 regulatory subunit 3C)
- PRB3 (proline rich protein BstNI subfamily 3)
- PRKD3 (protein kinase D3)
- PROS1 (protein S)
- PRR34 (PRR34 long non-coding RNA)
- PYCR3 (pyrroline-5-carboxylate reductase 3)
- RAB3D (RAB3D, member RAS oncogene family)
- RAB40C (RAB40C, member RAS oncogene family)
- RBL1 (RB transcriptional corepressor like 1)
- RHOBTB2 (Rho related BTB domain containing 2)
- RPL10L (ribosomal protein L10 like)
- SAYSD1 (SAYSVFN motif domain containing 1)
- SCHIP1 (schwannomin interacting protein 1)
- SERPINB5 (serpin family B member 5)
- SERPINF1 (serpin family F member 1)
- SKI (SKI proto-oncogene)
- SPRY1 (sprouty RTK signaling antagonist 1)
- SPRYD7 (SPRY domain containing 7)
- STX1A (syntaxin 1A)
- TAOK1 (TAO kinase 1)
- TCHH (trichohyalin)
- TESMIN (testis expressed metallothionein like protein)
- THNSL1 (threonine synthase like 1)
- TM4SF5 (transmembrane 4 L six family member 5)
- TMEM242 (transmembrane protein 242)
- TMPRSS4 (transmembrane serine protease 4)
- TNFSF18 (TNF superfamily member 18)
- TPSG1 (tryptase gamma 1)
- TRABD (TraB domain containing)
- TRIM5 (tripartite motif containing 5)
- TRMT9B (tRNA methyltransferase 9B (putative))
- TSGA10 (testis specific 10)
- ZNF137P (zinc finger protein 137, pseudogene)
- ZNF286A (zinc finger protein 286A)
- ZNF324 (zinc finger protein 324)
- ZSCAN2 (zinc finger and SCAN domain containing 2)

Set: rotenone-5915
